# Teriflunomide

Organism: Homo sapiens
Source: Enrichr library LINCS L1000 Chem Pert Consensus Sigs
Set type: genes differentially expressed after treatment with a drug or compound
Resource: https://maayanlab.cloud/sigcom-lincs/#/Download

Up-regulated or higher (245):
RARRES1, CREB1, HNRNPA1, DDX3X, CA2, ZFP36L1, RTN1, SERPINB3, CROT, REEP1, EFNB2, STEAP3, TMEM243, GYG2, AK4, CHST15, CHI3L2, DCPH1, LOXL2, CCK, NRGN, SELE, CNN3, ERAP1, CYP1B1,
GPM6B, BLNK, FPGT, SLC25A16, TGDS, TNC, S100A9, PLP1, CXCL2, FUT8, ELOVL2, CYP4B1, ZWINT, S100B, DBI, MME, RPA3, ADGRG2, MFAP3L, PJA1, IL6ST, RAP2A, DUSP6, PHACTR1, GRB14,
INPP5F, MATN2, PRKAR2B, DTL, RAD54B, PLEK, KIF2A, SLC2A1, CD36, PLAC8, TUBD1, ANGPT2, SERINC5, HILPDA, VRK2, HP, IGLL1, RCAN1, PUF60, PLAAT4, ST6GALNAC2, CLEC2D, TFAP2C, PDE4B, PF4,
CXCL5, CCL20, KYNU, CXCL1, HPGD, FABP4, PAX5, PRAME, CDKN2C, DOCK4, GPR137B, HK2, RSRP1, SPTBN1, NID1, S100A8, SNX13, CAV1, ARMCX6, MELK, POLG2, SCUBE2, S100A7, TWIST1, ITGB3,
TRIB2, THOC2, NELL2, SERPINA3, ELP5, ENPP1, ZNF91, ST3GAL6, CAV2, HPS4, RRM2, C3, PROM1, NR4A2, NVL, OSMR, TFPI2, SPP1, NRN1, CD200, ATP1A2, ABCA6, PITX1, IGFBP1, ARMCX3,
USP7, IFI16, NAT1, CP, KRT15, NAA15, ALG6, SLC20A1, HSPA8, KMO, OLFML2A, LTB, TGFBR2, PEX11A, PFKM, HMGB1, GSPT2, HELLS, PIK3R1, GMPR, PRPF4, GDF15, DNAJA3, ANPEP, KAT2B,
NEFH, LRIG1, GABRE, CXCL8, TEAD1, LTF, NID2, RAB14, ERGIC2, CX3CR1, AP1S2, PKIA, CALCB, HBB, NUSAP1, HAT1, MYH10, CIAO3, MIA, SRSF7, CCND1, DCT, GPRC5B, C2CD5, CARMIL1,
LMO2, TSPAN7, APOD, PPBP, BIRC3, FN1, ELK3, NRCAM, SORBS1, RBM39, BANK1, LSM8, RAP2B, BTG1, FAM111A, FLRT2, HHEX, TBC1D9, PPOX, CD38, G0S2, WFDC2, ITPR1, TMSB15A, EGF,
DHFR, PRKCB, ADRB2, CD19, NOC3L, SERPINB9, ARG2, MYO5C, PPP1R1A, OGT, SH3BGRL, CHI3L1, EHD3, ALDH1A1, PFN2, CFB, PROS1, ALDH1A3, ST6GAL1, C1GALT1, EHHADH, MCM3, STEAP1, CLGN, SOX9,
MAGED1, EDNRB, BBX, NUCKS1, MEF2C, CD40, MDK, CXCL3, LRIF1, GLCE, STAT3, BMP4, TMEM47, RELN, BTG3, RAB29, SLC26A4, LEF1, ITGA6, ETNK1

Down-regulated or lower (249):
PEG3, MS4A4A, KRT7, POSTN, CLDN7, EMID1, NDUFA3, UQCRC1, KCNAB2, PER1, CD4, LSM5, CLEC3B, PDGFC, FNBP1, SPINK2, PTPRN2, ACTA2, BSPRY, SH3YL1, EPB41L4B, E2F2, C7, ADAP1, SFTPB,
PDGFRA, IGF2BP3, VAT1, CRISPLD2, INSM1, PIM1, FOXG1, KIF5B, APOE, PRSS8, TLR4, EPS8L2, NOX1, FXYD3, DLK1, DNAJB2, CHGA, MS4A6A, RTL8C, TNXB, KDM5D, MFAP4, DACH1, EPCAM, RAB25,
HSPB8, QDPR, OSBPL1A, MEIS1, PERP, CXCL12, CAVIN3, AGTR1, CLDN3, KDELR3, TFPI, ALDH3B1, PINK1, IFI27, STAR, DSP, SATB2, DSTN, LGR4, LIMS2, MYO1F, CNN1, CGA, FBLN5, UBE2E1,
TCF21, ICA1, C1QA, SELENOP, KRT19, NKX2-1, MTCL1, TMEM204, FHL1, ANXA6, CCN5, AKR7A2, FBXW4, GAS6, NDFIP1, ACAT1, S100A10, LRRN3, FERMT1, IL32, FURIN, CKB, DVL1, FSTL1, SLA,
RFTN1, SERPING1, PALLD, RPL36, FGFBP1, SPATS2L, KLK11, ASS1, SLC25A6, RABAC1, COL3A1, CPS1, CHGB, SDC4, IL15RA, NFATC4, MSLN, CEBPA, RNASE1, ABHD4, CXCL14, CCNB2, IL2RG, CEACAM6, SLC31A2,
PALM, ADGRE5, KBTBD11, CTSC, CCL13, TSPAN1, CHRNA3, HSPB1, CACNB2, PTGIS, C1QB, COX5A, LMOD1, CD44, DDAH1, CPVL, MBOAT7, GAB2, CYTH2, FSTL3, MAP7, NUP85, ESRP1, ZDHHC11, GAPDH,
MAP2K2, PHACTR2, SFTPD, BAD, MGLL, FBLN2, DBH, TYROBP, CDA, TP53I3, IRS2, DPYSL3, TNNT1, GNAI1, GADD45B, CD55, PCSK1N, TACC2, SPARC, KDELR1, CRABP1, PLLP, MOXD1, DPT, AZU1,
CST3, TUFT1, RASSF2, GALNT3, HSD17B6, FILIP1L, MPO, IKZF1, PRKAB1, SPOCK2, NDUFS8, TALDO1, GNAQ, MAPK13, LEFTY1, ALOX5AP, IFITM1, MICAL2, DNAJC12, BSG, WBP2, ELMO3, PTOV1, PRDX2, SFTPA2,
GLS, MAOA, FXYD6, HOPX, AOC1, TJP2, CARTPT, ESRP2, SLCO3A1, YIF1A, PTPN7, SFTPC, ANXA3, TLE4, NACC2, CXCL13, JPT1, CADM1, PDLIM2, P4HTM, WFDC1, VCAN, TNIP1, AKR7A3, AP2A2,
HOMER3, EIF3F, MT1E, S100A14, PTPRD, NFATC3, TRIM28, RTN2, FBN2, KCTD12, VRK3, CHIC2, CLIC3, UBE2S, MFAP5, TSPAN4, HEPH, TARP, KRT18, STAB1, LGALS1, DKK1, ISG15, KIF14
